Gene set: Vemurafenib A375 vivo (xenograft) 10 doses - 75mg-kg GSE64741
Species: Homo sapiens
Database: Enrichr library RNA-Seq Disease Gene and Drug Signatures from GEO
Study: GSE64741
Set type: genes differentially expressed between conditions of a GEO RNA-seq study
Resource: http://www.ncbi.nlm.nih.gov/geo/

Up-regulated or higher (493):
ABHD14B, AC012314, AC016739, AC104076, AC113404, ACTA1, ACTBP2, ACTG1P9, ADAM23, ADAMTS15, ADD3, ADGRG6, ADGRL3, AF131215, AFAP1L2, AGRN, AHRR, AIF1L, AK1, ALCAM, ALDH3B1, ANP32B, ANTKMT, AP1S2, ARHGEF37,
ARHGEF9, ARL6IP5, ARPC1B, ARRDC3, ATP1B1, ATP2A1, BACE1, BASP1, BIRC3, BMF, BTF3, BTG1, BTG2, C12orf57, C12orf76, C1orf122, C3, CADM1, CADM4, CAMLG, CAPG, CAPS, CAVIN1, CCN3, CD44,
CD59, CD9, CDC42EP3, CDH19, CELF2, CERS1, CFAP68, CHMP2A, CHPF, CHST3, CIC, CIRBP, CITED2, CKB, CLIP3, CLTCL1, CLU, CNN3, CNP, COL11A2, COL16A1, COL1A1, COL1A2, COL3A1, COL5A1,
COL5A2, COL5A3, COL9A2, COL9A3, COPZ2, CORO1B, CPEB2, CRIM1, CRTAP, CRYL1, CSPG4, CTAG1A, CTAG1B, CTB-85P21, CTC-398G3, CTSD, CTSF, CUEDC1, CYP4V2, DAG1, DALRD3, DDR1, DHRS3, DKK3, DMPK,
DNAJB2, DNAJC4, DPM3, DPP7, DUSP1, EEF1A1P10, EEF1A1P12, EEF1A1P15, EEF1A1P16, EEF1A1P17, EEF1A1P24, EEF1A1P27, EEF1A1P5, EEF1A1P7, EEF1D, EEF2, EEIG1, EGR3, EIF2D, EIF3C, EIF3E, EIF3F, EIF3G, EIF3H, EIF3L,
EIF4A2, EMP3, ENC1, ERBB2, ERBB3, ERGIC3, ERP29, ESD, ESPN, ETS1, EXTL1, FABP7, FAU, FBN1, FEZ1, FHDC1, FOS, FOSB, FOXD3, FOXO4, FOXP1, FREM2, FRMD5, FSTL3, FTH1P2,
FTH1P5, FXYD3, FXYD5, FXYD6, GAB2, GABARAP, GAS1, GAS6, GAS7, GASK1B, GDF11, GMPR2, GNG7, GPR137, GPR137B, GPSM1, GRAMD2B, GRIK2, GSN, GTF2IP13, GULP1, H1-2, H2AC18, H2AC19, H2AC25,
H2AC6, H2BC21, H2BC5, H4C14, H4C15, HADHA, HCFC1R1, HDAC5, HLA-B, HLA-C, HLA-V, HMG20B, HTRA2, ID3, IGBP1, IGFBP4, IGFBP5, IGIP, IL11RA, IMPDH2, INPPL1, IRF2BP2, ITGA2, ITPK1, JUN,
KAT2B, KCNS3, KCTD12, KIAA1549L, KIFC2, KLF4, KLF5, KLF9, KRCC1, LAGE3, LAMB1, LETMD1, LGR4, LGR6, LITAF, LOXL3, LOXL4, LRP1, LSAMP, LTA4H, MACIR, MAF, MAFB, MAN2A2, MARCKS,
MARVELD1, MBNL2, MDGA1, MEF2C, METRN, MGLL, MGP, MIA, MIMS2, MMP11, MMP15, MMP16, MOXD1, MRPL41, MT-ND1, MT-ND2, MT-ND3, MT-ND5, MT-ND6, MTRNR2L1, MTRNR2L12, MTRNR2L8, MXD4, MYH1, MYH4,
MYL5, NACA, NACC2, NAP1L1, NENF, NFATC2, NFIX, NFKBIA, NINJ1, NME3, NOL3, NOP53, NOTCH2, NOVA1, NR4A1, NRBP2, NREP, NSA2, NUCB1, NUDT4, OLFML2A, ORAI3, OS9, OVOS2P, PABPC4,
PACSIN3, PAQR6, PCBP2, PCDH7, PCDHGC3, PDE1C, PDIA3P1, PDLIM2, PFDN5, PGAM2, PGAP2, PHACTR1, PHPT1, PIK3R1, PLEKHB1, PLK2, PLP1, PLPP1, PLXNB3, PMP22, PNPLA7, PNRC1, POPDC1, POTEKP, PPDPF,
PPFIBP1, PPIAP22, PPM1M, PPP1R1B, PPP2R2B, PQBP1, PRAF2, PRCP, PRKCB, PRKCD, PRKCSH, PRPF6, PRR16, PRSS23, PRSS33, PSAP, PTEN, PTMAP2, PTPRJ, PTPRZ1, PUF60, QARS, QKI, RAB11FIP4, RAB26,
RACK1, RARG, RBMS3, RHOB, RHOC, RHOQ, RNF125, RNF130, RNPEPL1, ROPN1B, RP11-104D3, RP11-12A20, RP11-214N15, RP11-296A18, RP11-343B5, RP11-347C18, RP11-388B24, RP11-51O6, RP11-543E8, RP11-726G1, RP3-406A7, RP5-837J1, RPL10, RPL10A, RPL10P1,
RPL12, RPL13, RPL13A, RPL18, RPL19, RPL23A, RPL23AP42, RPL27, RPL28, RPL29, RPL30, RPL31, RPL32, RPL36, RPL37, RPL38, RPL39, RPL4, RPL4P3, RPL4P4, RPL7A, RPL7P11, RPL8, RPLP0P6, RPLP1,
RPLP2, RPS11, RPS12, RPS13, RPS15, RPS15AP25, RPS18, RPS19, RPS19P1, RPS2, RPS21, RPS23P7, RPS25, RPS27, RPS28, RPS4X, RPS4XP21, RPS4XP6, RPS8, RPS9, RPSAP11, RPSAP28, RRAS, RSRP1, RTKN,
RTL8C, RXRA, S100A1, S100A10, S100A6, S100B, SCARB2, SCUBE3, SDC4, SELENOP, SELENOW, SEMA3B, SEMA3C, SERPINF1, SF3A2, SHISA4, SIDT2, SIPA1L2, SLC16A4, SLC35F1, SLITRK6, SND1, SNHG32, SORBS1, SORBS3,
SOX10, SOX2, SPARC, SPI1, SPOP, SRCIN1, ST3GAL6, STARD13, SYNGR1, TCEA2, TENM3, TGFB2, TGFBR2, THBS1, TIMP2, TLE1, TLE5, TMCC2, TMEM198B, TMEM229B, TMEM258, TMEM47, TMPRSS5, TMSB4X, TNFRSF19,
TNK2, TNNC2, TNS2, TOB1, TOMM7, TOR1AIP1, TP53INP2, TPPP3, TRNP1, TSC22D3, TSPO, TTLL3, TTLL4, TUBA1A, TUBB2B, TXNIP, UBA52, UBBP4, UBXN1, UCP2, UFC1, UGT1A7, VAMP2, VCAN, VEGFB,
VIM, VLDLR, WBP1, WDR72, WWP2, YPEL3, ZBTB18, ZEB2, ZFHX3, ZFP36, ZFP36L1, ZFTA, ZFTRAF1, ZNF219, ZNF358, ZNF385A, ZNF580, ZNF581

Down-regulated or lower (498):
IDS FGFRL1 TOMM5 EWSR1 PRDX2 SFPQ PAEP PPIB ILF2 SSR2 RPS15A MT2A NET1 PSMD8 RPS3A SMARCC1 ELOF1 ITM2C RPL17 YBX1 TUBA1B SEC14L1 FUS ETV1 RBPJ
CHRNA9 ERH PMAIP1 MAP4K4 ALDOA SET FASN TAGLN2 IPO7 H3-3B MRPL12 SSRP1 EIF4G2 TUBB4B SRSF1 SPRY2 SSBP4 HNRNPH1 H2AZ1 ORAI2 MT-ATP6 EIF4H PXN WWTR1 LIMK1
TIMCC WDR82 TRBC2 DAZAP1 EIF5A KIAA0040 NSMF PPP1CC VDAC1 TPI1 FBL BZW1 DDOST RPL9P8 RPS7 RAB13 S100A4 PHC2 TMED2 GAPDH IL11 CBX3 ZCCHC24 HDGF COTL1
ENTR1 DUSP23 LMNB1 MAZ UBE2K ILF3 NT5E ELK3 COPE KPNB1 DUSP6 CHSY1 SIGMAR1 ETV4 RCC2 APOBEC3G TRMT112 TKT LAPTM4B CDK4 PFKFB4 ATP5F1B TOP1 ODC1 HNRNPL
LTAP1 NUS1 PKM FAM3C DCBLD2 SELENOH FADS1 CKS1B WIPF1 CEMIP2 TRIR SPRY4 IFITM3 IL17RD RP11-382A20 HPCAL1 OAZ1 PPP1CB PHLDA1 ITGA3 MT-CO2 SAT1 TPM3 EIF6 ITGB1
IER3 EDEM3 RPL3 TM9SF3 TNFRSF12A SNRPF GSTP1 RPL7L1 CALM2 UBA2 NT5DC2 CTSB MRFAP1 UBALD2 RPS27A COX6A1 RPL11 FOXM1 HSP90AA1 TMPO HINT1 AEN UBE2S GPATCH4 PRRX1
NACC1 RAB31 HNRNPA2B1 TPM4 PABPN1 EDEM1 CAPZB TIMP1 TUBB EIF4B PEA15 CCT5 TGFB1 SLC25A6 PTP4A1 PHLDA3 HSPA8 PABPC1 YKT6 YAP1 RNPS1 PHLDA2 SERPINE2 SH3BGRL3 RPL21
MPRIP LAMC1 SERPINE1 RAD23A CCT7 AMOTL1 HSBP1 XRCC5 TRIB2 MLF2 POLDIP2 ETF1 UHMK1 TMEM158 COL4A1 NOP56 SDHC PRMT1 MDH2 SORCS1 TMEM167A VMP1 TWF1 PTBP1 IFNGR2
ACTR2 U2AF2 GCHFR MAGEA4 ENSA P4HB PRPF19 PTGES3 AP2M1 EEF1B2 RAB1B PRELID3B ANP32A AK2 DYNC2I2 RPS24 PSMD7 FGFR1 LY6E PTMA COL6A1 COL6A2 RPL5 KCTD15 EI24
LARP1 MSI2 MORF4L1 COL4A2 TMSB10 UQCRH PTPN11 HSPD1 SMG5 RPL22 HNRNPUL1 FN1 PCOLCE GTF3A LRRC59 MACROH2A1 RNF145 ARPC5L MMP1 TUBA1C STC1 SURF4 LSM14A CBX1 EIF4A1
AP1S1 MLLT11 SRSF6 PFDN2 GHITM ACTN4 EIF3I METTL9 IGFN1 PRELID1 MRPL20 LTBP3 ENAH RPS29 PCNP NELFCD CHGB S100A16 CTSZ HSP90B1 PHB2 POLD2 PPP1R14B PFN1 SZRD1
ITPRIPL2 HSPE1 UQCRQ SNRPN INHBA ATP5MF STRAP DYNLL1 OAF PSME3 KHDRBS1 RTN4 KIF21B TMBIM6 H1-0 SNRPE GANAB H3-3A GNL3 SH2B3 TOMM20 ARF3 COL6A3 B4GALT5 MIF
PMEPA1 HNRNPC HNRNPD ATP5MK USP22 NIBAN2 HNRNPAB CLIC1 RPL7 SNRPB S100A11 PXYLP1 CENPB TMA7 HNRNPU SOCS3 TFDP1 DAP PSMA7 MARCKSL1 TRAF4 LRATD2 CFL1 SCD CNBP
LCN1 PRXL2A MT-ND4 PGK1 RPL41 RANBP1 MRPL51 NPTX2 TUBB3 HNRNPA3 SMARCA4 HNRNPK RPL23 PGAM1 KHSRP PRDX1 ACTB RPL37A HNRNPA1 ARPP19 RP11-572P18 PDAP1 ACTG1 NDRG1 LYPD1
SLC38A2 SEPHS2 NPM1 NHP2 PTPN12 MT-CO3 ZNF146 SSU72 SUB1 NOS1 PRDX6 E2F4 RPS17 RPS26 SNRPD2 NME1 TXN LDHA ATP1A1 LSM4 CHCHD2 CDC37 KRT18 MLEC KLHL5
MTPN UBE2V1 ANKH TTYH3 SPRED1 HMGA1 MTAP PPIA PON2 BSG SERBP1 ARPC2 UBE2N RPS3 IGF2BP3 RBM3 RPS14 RPL35 TRIM44 PDIA6 GALNT2 CYCS RAN PAICS FAM32A
IER2 PARK7 VGF APH1A DUSP4 NDUFA13 RPL18A RPL22L1 PYGB SNRPG NME2 RPS20 CDV3 HMGB2 CYB5B GUK1 SLC20A1 RASSF8 CHST11 MT-CO1 PDCD6 PTMS GYPC SRSF9 TMX4
EIF1 NPAS2 CALR ITGA1 AIDA SHC1 NBL1 ASPH EEF1G GNG12 LRRC75A ARHGDIA DZIP1 PTP4A2 ZNF664 GNB1 POMP STOML2 AP2S1 RBM8A C19orf53 SLC25A3 NUCLEOLIN TNFRSF21 UBB
S100A13 YWHAZ FSCN1 SERF2 SH3BP5 NUCKS1 TPD52L2 HSPA9 RPSA ARF1 SRP9 HMGN2 ADAM19 ATP5F1E GPX1 EMP1 TBCA CTHRC1 TRAF7 MICOS10 UBL5 DDX21 CMTM6 MCL1 YWHAE
HMGN1 RAD23B HNRNPDL PLXNA1 IRAK1 CCND1 TLR4 TGFBI TXNDC5 C1QBP NR2F1 HMGB1 PRKAR1A FKBP1A SLC14A1 LDHB NAA50 RNF7 ERRFI1 HMGA2 SRSF3 YWHAG ENO1
